Organism: Homo sapiens
Source: Harmonizome dataset Tahoe Therapeutics Tahoe 100M Perturbation Atlas
Set type: drug perturbation
Association: gene-drug perturbation associations by differential expression of gene following drug perturbation
Measurement: gene expression by RNA-seq

Increased expression (100):
- HSP90AB1 (heat shock protein 90 alpha family class B member 1)
- EEF2 (eukaryotic translation elongation factor 2)
- ALDH1A1 (aldehyde dehydrogenase 1 family member A1)
- LDHA (lactate dehydrogenase A)
- DST (dystonin)
- LOC112694756 (uncharaterized LOC112694756)
- SCD (stearoyl-CoA desaturase)
- ERO1A (endoplasmic reticulum oxidoreductase 1 alpha)
- KPNB1 (karyopherin subunit beta 1)
- HSPD1 (heat shock protein family D (Hsp60) member 1)
- HNRNPH1 (heterogeneous nuclear ribonucleoprotein H1)
- TPI1 (triosephosphate isomerase 1)
- ACTG1 (actin gamma 1)
- PLEC (plectin)
- GJA1 (gap junction protein alpha 1)
- HLA-A (major histocompatibility complex, class I, A)
- PCBP2 (poly(rC) binding protein 2)
- CENPF (centromere protein F)
- HNRNPA1 (heterogeneous nuclear ribonucleoprotein A1)
- SERPINB2 (serpin family B member 2)
- RPL35A (ribosomal protein L35a)
- AKT3 (AKT serine/threonine kinase 3)
- RHOA (ras homolog family member A)
- KRR1 (KRR1 small subunit processome component)
- XPO1 (exportin 1)
- SRRM2 (serine/arginine repetitive matrix 2)
- PRRC2A (proline rich coiled-coil 2A)
- LDHB (lactate dehydrogenase B)
- LMO7 (LIM domain 7)
- TPM4 (tropomyosin 4)
- PABPC1 (poly(A) binding protein cytoplasmic 1)
- HNRNPD (heterogeneous nuclear ribonucleoprotein D)
- TXNRD1 (thioredoxin reductase 1)
- WDR43 (WD repeat domain 43)
- CCNL1 (cyclin L1)
- POTEF (POTE ankyrin domain family member F)
- TMEM123 (transmembrane protein 123)
- ENO1 (enolase 1)
- TOP2A (DNA topoisomerase II alpha)
- GNPDA1 (glucosamine-6-phosphate deaminase 1)
- AP2M1 (adaptor related protein complex 2 subunit mu 1)
- CCT4 (chaperonin containing TCP1 subunit 4)
- RPL3 (ribosomal protein L3)
- TUBB (tubulin beta class I)
- TMBIM6 (transmembrane BAX inhibitor motif containing 6)
- PGK1 (phosphoglycerate kinase 1)
- CCT2 (chaperonin containing TCP1 subunit 2)
- EIF4H (eukaryotic translation initiation factor 4H)
- PFN1 (profilin 1)
- BIRC6 (baculoviral IAP repeat containing 6)
- PKM (pyruvate kinase M1/2)
- WDR45B (WD repeat domain 45B)
- EIF4G1 (eukaryotic translation initiation factor 4 gamma 1)
- SF3B1 (splicing factor 3b subunit 1)
- GABARAPL1 (GABA type A receptor associated protein like 1)
- DEK (DEK proto-oncogene)
- SLC25A6 (solute carrier family 25 member 6)
- TGM2 (transglutaminase 2)
- EZR (ezrin)
- CXADR (CXADR cell adhesion molecule)
- POLR2A (RNA polymerase II subunit A)
- MARS1 (methionyl-tRNA synthetase 1)
- PRKAR1A (protein kinase cAMP-dependent type I regulatory subunit alpha)
- DDX5 (DEAD-box helicase 5)
- MATR3 (matrin 3)
- BIRC3 (baculoviral IAP repeat containing 3)
- SYNCRIP (synaptotagmin binding cytoplasmic RNA interacting protein)
- PA2G4 (proliferation-associated 2G4)
- EEF1G (eukaryotic translation elongation factor 1 gamma)
- KTN1 (kinectin 1)
- AXIN2 (axin 2)
- CLDND1 (claudin domain containing 1)
- RNF213 (ring finger protein 213)
- NHSL1 (NHS like 1)
- AKAP12 (A-kinase anchoring protein 12)
- CCT7 (chaperonin containing TCP1 subunit 7)
- CCND1 (cyclin D1)
- ZNF148 (zinc finger protein 148)
- HNRNPH3 (heterogeneous nuclear ribonucleoprotein H3)
- RBPJ (recombination signal binding protein for immunoglobulin kappa J region)
- UBE2D3 (ubiquitin conjugating enzyme E2 D3)
- NSD1 (nuclear receptor binding SET domain protein 1)
- CCDC200 (coiled-coil domain containing 200)
- MKI67 (marker of proliferation Ki-67)
- HSPA9 (heat shock protein family A (Hsp70) member 9)
- GNAS (GNAS complex locus)
- PHLDA1 (pleckstrin homology like domain family A member 1)
- BRWD1 (bromodomain and WD repeat domain containing 1)
- CAVIN1 (caveolae associated protein 1)
- DDX17 (DEAD-box helicase 17)
- EGR1 (early growth response 1)
- OLR1 (oxidized low density lipoprotein receptor 1)
- TFG (trafficking from ER to golgi regulator)
- CRIM1 (cysteine rich transmembrane BMP regulator 1)
- SREK1 (splicing regulatory glutamic acid and lysine rich protein 1)
- MSI2 (musashi RNA binding protein 2)
- NUP58 (nucleoporin 58)
- NFKB2 (nuclear factor kappa B subunit 2)
- ECT2 (epithelial cell transforming 2)
- RPS21 (ribosomal protein S21)

Decreased expression (100):
- AREG (amphiregulin)
- SEMA3A (semaphorin 3A)
- RPS2 (ribosomal protein S2)
- RPS12 (ribosomal protein S12)
- TMSB10 (thymosin beta 10)
- PDE4D (phosphodiesterase 4D)
- RPS6 (ribosomal protein S6)
- HMGA2 (high mobility group AT-hook 2)
- PCDH7 (protocadherin 7)
- JMJD1C (jumonji domain containing 1C)
- DCBLD2 (discoidin, CUB and LCCL domain containing 2)
- RPL12 (ribosomal protein L12)
- RPL26 (ribosomal protein L26)
- SEMA3C (semaphorin 3C)
- TAS2R14 (taste 2 receptor member 14)
- MMP12 (matrix metallopeptidase 12)
- FTL (ferritin light chain)
- EIF1 (eukaryotic translation initiation factor 1)
- ASPH (aspartate beta-hydroxylase)
- RPS19 (ribosomal protein S19)
- RPLP2 (ribosomal protein lateral stalk subunit P2)
- ZNF804A (zinc finger protein 804A)
- CNRIP1 (cannabinoid receptor interacting protein 1)
- RPS3 (ribosomal protein S3)
- NPM1 (nucleophosmin 1)
- ANKRD12 (ankyrin repeat domain 12)
- RPS29 (ribosomal protein S29)
- RPL11 (ribosomal protein L11)
- BCHE (butyrylcholinesterase)
- EHBP1 (EH domain binding protein 1)
- CLTC (clathrin heavy chain)
- RPL19 (ribosomal protein L19)
- RPL36 (ribosomal protein L36)
- PPP6R3 (protein phosphatase 6 regulatory subunit 3)
- TFPI (tissue factor pathway inhibitor)
- NFAT5 (nuclear factor of activated T cells 5)
- MTAP (methylthioadenosine phosphorylase)
- VMP1 (vacuole membrane protein 1)
- ZBTB20 (zinc finger and BTB domain containing 20)
- RPL37 (ribosomal protein L37)
- RPL31 (ribosomal protein L31)
- RPL37A (ribosomal protein L37a)
- STARD4 (StAR related lipid transfer domain containing 4)
- IMMP2L (inner mitochondrial membrane peptidase subunit 2)
- AP3B1 (adaptor related protein complex 3 subunit beta 1)
- HDAC9 (histone deacetylase 9)
- PCLO (piccolo presynaptic cytomatrix protein)
- RPS16 (ribosomal protein S16)
- RPL9 (ribosomal protein L9)
- TPT1 (tumor protein, translationally-controlled 1)
- RPS27 (ribosomal protein S27)
- USP34 (ubiquitin specific peptidase 34)
- RPLP1 (ribosomal protein lateral stalk subunit P1)
- INTS6 (integrator complex subunit 6)
- RPS7 (ribosomal protein S7)
- RPS27A (ribosomal protein S27a)
- PRKCI (protein kinase C iota)
- NLGN1 (neuroligin 1)
- SETD5 (SET domain containing 5)
- RPS25 (ribosomal protein S25)
- RPL36A (ribosomal protein L36a)
- ZSWIM6 (zinc finger SWIM-type containing 6)
- RPS17 (ribosomal protein S17)
- CANX (calnexin)
- BIRC2 (baculoviral IAP repeat containing 2)
- RASA2 (RAS p21 protein activator 2)
- RPS23 (ribosomal protein S23)
- NABP1 (nucleic acid binding protein 1)
- CCSER1 (coiled-coil serine rich protein 1)
- ZC3H12B (zinc finger CCCH-type containing 12B)
- ERC1 (ELKS/RAB6-interacting/CAST family member 1)
- FBXL17 (F-box and leucine rich repeat protein 17)
- AP2B1 (adaptor related protein complex 2 subunit beta 1)
- RPS5 (ribosomal protein S5)
- RPS8 (ribosomal protein S8)
- TBL1XR1 (TBL1X/Y related 1)
- ITGA2 (integrin subunit alpha 2)
- RPL7 (ribosomal protein L7)
- GOLGA4 (golgin A4)
- BABAM2 (BRISC and BRCA1 A complex member 2)
- LRCH3 (leucine rich repeats and calponin homology domain containing 3)
- HMGB1 (high mobility group box 1)
- RSL24D1 (ribosomal L24 domain containing 1)
- MYPN (myopalladin)
- MAP3K14 (mitogen-activated protein kinase kinase kinase 14)
- KPNA1 (karyopherin subunit alpha 1)
- NIPBL (NIPBL cohesin loading factor)
- YAP1 (Yes1 associated transcriptional regulator)
- CALM2 (calmodulin 2)
- RPL17-C18orf32 (RPL17-C18orf32 readthrough)
- PDE4B (phosphodiesterase 4B)
- ATP5F1E (ATP synthase F1 subunit epsilon)
- RPL35 (ribosomal protein L35)
- RIMS2 (regulating synaptic membrane exocytosis 2)
- WWOX (WW domain containing oxidoreductase)
- SPIRE1 (spire type actin nucleation factor 1)
- ANKHD1 (ankyrin repeat and KH domain containing 1)
- CAMKMT (calmodulin-lysine N-methyltransferase)
- LRRTM4 (leucine rich repeat transmembrane neuronal 4)
- SEC22A (SEC22 homolog A, vesicle trafficking protein)

Set: Berbamine (dihydrochloride)_A-427
Berbamine (dihydrochloride) perturbation in A-427 cell line (Tahoe Therapeutics)
